NUSAP1
Homo sapiens, Harmonizome dataset LINCS L1000 CMAP CRISPR Knockout Consensus Signatures

nucleolar and spindle associated protein 1. NUSAP1 is a nucleolar-spindle-associated protein that plays a role in spindle microtubule organization (Raemaekers et al., 2003 [PubMed 12963707]).[supplied by OMIM, Jun 2009] (NCBI Entrez Gene Database, 51203)

Link: https://ncbi.nlm.nih.gov/gene/51203
Set type: gene perturbation
Association: gene-gene associations by differential expression of gene A following perturbation of gene B
Measurement: gene expression by L1000 assay

Increased expression (250):
JCHAIN, PAN2, GATA2, PSMD10, CHI3L1, MMP12, SELENBP1, XK, ST6GALNAC2, PCGF2, ADIRF, SLC26A2, HSD17B8, XPNPEP1, SLC29A1, GPD1L, FCGBP, CCL4, PER3, CDC20, ACSL1, DUSP2, JAG2, HLTF, MATN2,
KIF20A, NAV2, EIF1AY, MACROD1, CHN1, CPSF1, UGT2B17, CHKB, RFC5, LEPR, ICAM2, LGALS13, PIR, SLC39A8, FAM13A, MDC1, C1QB, ACKR3, CDK5RAP3, LTA4H, SNX11, CDCA4, CLC, CD14, SIDT2,
APLP2, SLC27A5, TLE2, LUC7L3, FCGR2A, PDCD4, PRIM1, HADHA, SLC39A4, CSRP1, BSCL2, PRKCA, ENO2, SFTPB, DCXR, PTCH1, LTBP4, TARDBP, COX7A2, VAMP1, PRDX4, AKR7A2, GLG1, CCNF, GABRE,
SRGN, ALDOC, THAP11, BRD8, TNS2, GPER1, UAP1, RNPS1, SOX10, TYROBP, SYNM, PCCB, GLUD1, LIG1, CYB561, GAPDH, BCL2A1, ID1, AMT, ACACA, NES, PLCB3, GTF3A, RRAGA, DPM3,
YY1AP1, FTSJ1, CBX5, SLC25A15, SKAP2, CFD, HMGN5, PRPSAP1, MRTFB, HEATR1, NOTCH1, OGT, ADAMDEC1, FGL1, GCA, TSKU, PFKL, LSS, TAB2, ACADVL, ADD3, TMEM106C, OLFML2A, HNRNPH3, KANK2,
CAD, FANCL, TMEM176B, TMCO6, NEFH, WDTC1, SLAMF7, MDFIC, CDA, HMGN3, CPS1, LAGE3, ITM2A, ERLIN2, GLB1, CDKN2C, AMZ2, SF3B3, DKFZP586I1420, HOXA5, VPS28, EPHB2, ERLIN1, SLC16A5, FABP1,
SPEN, TRAPPC4, CKS1B, FBP1, FCGR3B, SMAD6, BUB1, PPP2R3C, HOOK2, THAP9-AS1, TFPI, ENPP4, THAP12, STEAP3, SCNN1B, SRRM1, VAMP3, EML3, ARMCX6, VRK1, FCER1G, MAD2L1, GPM6B, SKP2, ESD,
LBR, GNA11, USP21, MARCHF8, TMEM14A, ENO1, ITPK1, PCK1, PBK, GEMIN4, ACAT1, EPB41L4B, TFF3, DDX42, TSC22D1, SAMSN1, DAAM2, PARPBP, CRYBG3, TMEM164, RARRES2, CD40, UBL3, SEMA3F, AFF1,
ZCCHC24, PLEKHB1, PRKCB, TSPAN15, SLC38A4, FCGR2B, GABBR1, ACO1, INSIG1, ARHGEF10, RBM14, HCRT, CSAD, FUBP1, HNRNPD, NKG7, METAP1, MPP1, RPS5, SLC5A6, SORL1, SUN1, TMPRSS2, IGFBP4, PAK1IP1,
PLK1, RPS4Y1, KRT15, HEPH, FOCAD, PLEK, SUV39H1, TBCD, HLA-DPA1, MAFB, CXCL9, GSTO1, BCS1L, BOP1, RIOX2, NCOR2, ALDH6A1, ARID1A, SYT17, DNASE1L3, PNMA1, HDAC6, NCOA6, TRIM28, PDE2A

Decreased expression (250):
NUSAP1 S100A7 PCLAF PDZK1IP1 XIC CA2 DLK1 FHL1 ASPN MFAP5 MMP1 ISG15 FILIP1L IFI27 PERP MMP7 HSPA1A AKAP12 CFB GNAS CRISP3 S100P LCN2 DACH1 MYBPC1
DAB2 TUBB2A TPM4 SGK1 MYL2 IFIT1 TACSTD2 CLDN10 THBS2 AQP3 S100A2 KRT6A NR4A2 SMPX MX1 LTF TNNC1 NNMT BTF3P11 CD55 IFI6 KLHL41 TYMS TTN S100A8
MYL1 ACTA1 RRM2 TPM3 BAX BIN1 HERC6 GOLM1 PXDN ISG20 LTB TSPAN1 NRCAM PI3 SERPINB2 TM4SF1 GUCY2C MAOB MB CFI LOX ERBB4 KLF4 GDF15 SERPINB8
PDLIM3 MYOZ2 EEF1A2 PDP1 ENC1 THBS4 PDIA3 KLF2 FABP7 EMP1 SNX7 ABLIM1 SPINT1 NPTX2 FLRT3 IRF7 MYH2 RASGRP1 GJA1 BEX4 C3 AOX1 GPRC5A CD200 TNFSF10
ROBO1 CSRP3 YBX3 HTRA1 PLN GOT1 EGR3 TGFA DCN GYPC CCN2 OSBPL10 CKM P3H2 TRIB3 MOXD1 LDLRAD4 CEMIP KRT5 DKK3 TNIP1 TNNT1 SLN DKK1 TMEM87A
DCLK1 IFI44L NRGN HDAC9 TFPI2 MMP3 JAG1 LAMP3 BBOX1 PMAIP1 CDH2 GASK1B SERPINA3 CCL20 FRMD4B ANXA2P2 HLA-DQA1 MOB4 DUSP1 SAMD9 AGTR1 SERPINB7 FMO1 LGALS2 MVP
POPDC3 IL32 DNAJB6 MYOT PAM TCEAL9 SLC16A6 VLDLR QPCT KLF6 NOX4 COL11A1 ARID4A ZIC1 ATP6V1G1 TNNC2 MYO1B KCNJ16 SNAP23 HMOX1 PTPRM DEPTOR ZWINT CIAO3 ACTN2
TNNI2 IL6 RBMS1 ADAMTS1 SP140L RFTN1 GAREM1 CAPN3 ADAMTS5 TNFAIP3 ASAP1 PDZK1 TGFBI HTR2B EMX2 SRP14 SGCE PRNP ANK2 IFNGR1 MICAL2 STAT3 IFI44 MEF2A FBN2
OGN TFRC COL10A1 ARMCX1 INHBA CAST MYBPC2 PPP1R15A TNNI1 INAVA C1S EIF5A ZFPM2 LYN SPRR2B SPRR1B SLC47A1 AP1S1 FBLN5 COLEC11 SPOCK1 CXCL8 MIR22HG TUBB6 NKX3-1
AKAP8 IGFBP2 SNAP25 YIPF5 AMACR SP110 S100A14 CILP IFITM3 CEL EMC7 SH3BGR DOK5 RSAD2 AMOTL2 MCL1 OAS1 ZHX2 NR4A3 SLC3A1 GATM COL15A1 COPS2 PKM PEG3
